Organism: Mus musculus
Source: Enrichr library RNAseq Automatic GEO Signatures Mouse
Set type: genes differentially expressed between conditions of a GEO RNA-seq study

Up-regulated or higher (250):
2410002F23Rik, 3110053B16Rik, 5330438D12Rik, 9330151L19Rik, Abcc5, AC152063.15, Adam22, Adgrb2, Adgrl1, Agbl3, Akap8l, Akr1e1, Alad, Alg14, Alx3, Amd1, Amhr2, Amigo3, Ankrd10, Ankrd16, Anks3, Antkmt, Aopep, Ap4b1, Araf,
Arhgap28, Atat1, Atg16l2, Atpsckmt, AW011738, BC025920, Bcar3, Bcdin3d, Bmal1, Btg3, Btrc, C9orf72, Cacna1a, Ccdc74a, Ccl27al, Ccnl2, Cd46, Cd59b, Cdc26, Cenatac, Cep104, Cep44, Chn1, Cirbp, Clasrp,
Cntrob, Cog3, Col26a1, Col9a3, Coprs, Cox19, Cpm, Cyp4f16, Dclk2, Ddhd2, Ddit3, Ddx17, Ddx55, Dennd6b, Diablo, Dnajc12, Dnmt3a, Dstyk, Dtx3, Dusp8, Efcab6, Efnb3, Eif4ebp3, Emc1, En2,
Enc1, Entr1, Fam131a, Fam174a, Fam174c, Fam185a, Fam193b, Fbxo17, Fbxo24, Fbxo25, Flywch1, Fuz, Gdf11, Gdpd5, Ggnbp1, Gigyf1, GM1000, Gm11353, Gm12481, Gm15387, Gm20605, Gm3739, Gm7694, Gm9522, Gmcl1,
Gnb5, Gpr162, Gprasp1, Grik5, H2-T22, Ppox, Hdac9, Hdhd3, Herc3, Hexd, Hey1, Hp1bp3, Iffo1, Inha, Inpp4a, Itpr1, Izumo4, Jmjd6, Kcnc4, Klf7, Klhl12, Klhl17, Klk1b26, Kpna2-ps, Kpna2rt,
Leng8, Luc7l, Lyrm2, Mageh1, Mamdc4, Mapk1ip1, Mapkbp1, Mcoln1, Mdp1, Mest, Metap1d, Mettl17, Mettl21a, Mettl25b, Mettl27, Mex3a, Mkx, Mob3b, Morf4l1, Mpp3, Mpzl1, Mroh7, Mrpl27, Mrps14, Msi1,
Mthfsd, Nav2, Naxd, Nek8, Nme4, Nmnat2, Nphp3, Nsun3, Nupr2, Nxf1, Or2y7, Parp6, Pcdha4, Pck2, Pex6, Pex7, Pgbd5, Phf1, Plat, Plekhh1, Plppr1, Polr2g, Polr2l, Ppp1r14c, Ppp1r1a,
Prox2, Prpf40b, Prtg, Psmc3ip, Rccd1, Rchy1, Rgs3, Rhbdl1, Rprml, Rps18, Rps2, Rps2-ps10, Rps4l, S100pbp, Scrn1, Sec22b, Sft2d1, Siral2, Sirt4, Slc22a17, Slc25a27, Slc35a1, Slc35b3, Sat2, Slc47a1,
Slc9a2, Snx32, Sox12, Spata6, Srgap1, Srsf6, Stard3nl, Stbd1, Tars3, TAZ, Tbc1d24, Tcp11, Tcta, Tdrp, Tex2, Tgif2, Tiprl, Tlcd2, Tlcd5, Tmc7, Tmem117, Tmem132c, Tmem151a, Tmem17, Tmem191,
Tmem208, Tmem80, Tmem94, Tnfrsf23, Tpd52l1, Tram1l1, Trim3, Trim46, Tshz3, Tulp2, Txndc15, Uba5, Uckl1, Unc5b, Upp2, Utp23, Xkr6, Xntrpc, Ypel3, Zfp618, Zfp827, Zfp839, Zfp956, Zfp968-ps, Znrf1

Down-regulated or lower (250):
Lig1, AA986860, Gm13416, C3, Kcnk7, Crabp2, Wdfy4, Ccn2, H2-T13, Dpep2, Bak1, Hvcn1, Fam180a, Osr1, Gm5539, Gpnmb, Irf8, Zfp429, Rbpj-ps3, Gm5456, Bpifa5, Pgd, Nlrp1a, Oas3, H2-Q2,
Utp14a, Tmie, Ms4a6c, Gm11221, Syk, Bhlhe40, Tlr13, Rnf224, S1pr4, H2-Q4, Fgf23, Ctsw, Trem1, Chil4, Ighv5-9-1, Gm5150, S100a7a, Cfp, Ccl6, Gm9923, Stk10, Tmem43, Amd-ps3, Gm19680, Capn1,
Gm9517, Acer2, Lce1c, Rnf223, Gm29094, Pcna-ps2, Gna15, RP24-176A1.3, Ankrd2, Hebp2, Krt80, Plcg2, Il36b, Pdk3, Itgb7, Gfra1, Klk12, Clic3, Col2a1, Nlrp10, Treml4, Ceacam10, Far2, Apbb1ip, Lfng,
Gm7367, Perp, Ugt1a6b, Rps2-ps13, Vdr, Xdh, Aoah, Gpt, Apoc1, Tnxa, Gm11222, Best1, Aoc3, Sprr1a, Mcm3, Gm6969, Ecm1, Adgre5, H2-Q6, Kplce, Prkcb, Cdt1, Flt4, Lgals9, Il34,
Ak2, Mcm5, Fmo2, Plbd1, Uhrf1, Gm5564, Clec4a1, Pira2, Slc13a3, Hspa1b, Orm1, Wee1, Vsig10l, Stat4, Tnfsf13b, Glb1, Gsdma, Parp10, Selenbp2, Napsa, Tnip1, Slc15a3, Ms4a4a, Erdr1x, Cd209b,
Lrrc32, Ppl, Zfp979, F7, Tpsb2, Gpx2-ps1, A530016L24Rik, Gm8276, Rac2, Bcl2a1d, Gm12346, Myzap, Sh3bgrl3, Plekho2, Arhgap30, Gpr15lg, Ltb, Hmga1b, Tcf19, Mmp3, Vav3, Glt8d2, Cd244a, Fem1al, Sbsn,
Kank1, Cybb, E2f8, Lmnb1, Cyp2c65, Smpd3, Fmo13, Laptm5, RP23-74O12.8, Gm18733, Rin3, Snai1, H2-T5, Gm5620, Capza1-ps1, Prkch, Clec4d, Cd163, Plk3, Gm5436, Klk8, Nipal4, Nfatc2, Map4k1, Mx1,
Spink5, Il1r2, Cntfr, Gm4735, Nnt, H2-T27, Gm8602, Mcm7, C1qb, E2f1, Rrp8, CCL21C, Fzd10, Gm5611, Ciart, Coro1a, Fkbp5, Mcm2, Evpl, Hhipl1, Gm4724, Nipal1, Inpp5d, Arg1, Grk2,
Adh7, Ptgis, Bcat1, Glrx, Oasl1, Max, Gm6644, Klk13, Gm21596, Gm17383, Rps18-ps5, Gm7895, Cdca7, Gm11645, Slfn2, Arpc2, Cytip, Pde2a, Sbk3, Vcam1, C1qa, Crybg2, Lipk, BC049730, Cd37,
Ces1b, Gm11868, Wdr62, Rps18-ps6, Cnr2, Dock2, Hcls1, Chaf1b, Mab21l4, Gm20056, Defb6, Lypd5, Selplg, Ano3, Gm3555, Slc37a2, Snx20, Ceacam2, Chi3l1, Cd68, Agpat2, 3110070M22Rik, Wdr46, Cpa4, Il16

Set: Periodontal Tisuues Susceptible Cross GSE145474 5
Study: GSE145474
